# Salicylic acid_LOX-IMVI

Organism: Homo sapiens
Source: Harmonizome dataset Tahoe Therapeutics Tahoe 100M Perturbation Atlas
Set type: drug perturbation
Association: gene-drug perturbation associations by differential expression of gene following drug perturbation
Measurement: gene expression by RNA-seq

Salicylic acid perturbation in LOX-IMVI cell line (Tahoe Therapeutics)

Increased expression (100):
EEF2, NAV1, SLC2A3, INTS6, FMNL2, EGR1, DST, ZSWIM6, SAMD4A, TXNIP, HNRNPA1, AKAP12, HIVEP2, MSN, UAP1, MCL1, BRD2, MYH9, MACF1, TRIO, HSP90AB1, EEF1G, PPP1R15A, HSPA8, NEDD4L,
PBX3, JUN, MYO10, PTPRG, P4HA1, HSPH1, CRIM1, MGAT5, PPP3CA, KDM4C, POTEF, LPP, ZNF638, ERRFI1, APLP2, EEF1A1, FTL, RPL3, PCBP2, ATXN1, PABPC1, LOC102724023, PPFIBP1, NFAT5, TLN1,
SPTBN1, EIF4B, TRIP12, ANO6, VEGFA, PLEC, HNRNPA2B1, CCNL1, SPTAN1, SLC9A1, SIK3, P4HB, EIF4G2, KTN1, FOS, GLS2, AGAP1, RPL21, VMP1, KCNMA1, LDHA, CHD7, DOCK5, MAGI3, EIF4G1,
EPG5, ENO2, LAMC1, PACS1, FOXP1, MICAL2, RBPJ, ERO1A, NDRG1, PPP1R10, WNK1, GNPDA1, EIF4A2, UTRN, FLNC, FAT1, NCOR2, LMO7, TEX14, CITED2, RUNX1, RCOR1, NABP1, GBE1, DYNC1H1

Decreased expression (100):
- DTNA (dystrobrevin alpha)
- VIM (vimentin)
- TPT1 (tumor protein, translationally-controlled 1)
- TMSB10 (thymosin beta 10)
- CFAP251 (cilia and flagella associated protein 251)
- LSAMP (limbic system associated membrane protein)
- RPS24 (ribosomal protein S24)
- MMP12 (matrix metallopeptidase 12)
- OSMR (oncostatin M receptor)
- PTMA (prothymosin alpha)
- ANXA2 (annexin A2)
- RPL26 (ribosomal protein L26)
- NAP1L1 (nucleosome assembly protein 1 like 1)
- ENKUR (enkurin, TRPC channel interacting protein)
- NAMPT (nicotinamide phosphoribosyltransferase)
- NPC1 (NPC intracellular cholesterol transporter 1)
- WSB1 (WD repeat and SOCS box containing 1)
- ARPC2 (actin related protein 2/3 complex subunit 2)
- PLEKHA5 (pleckstrin homology domain containing A5)
- PRRC2B (proline rich coiled-coil 2B)
- ALCAM (activated leukocyte cell adhesion molecule)
- PDE4D (phosphodiesterase 4D)
- KPNB1 (karyopherin subunit beta 1)
- KLF7 (KLF transcription factor 7)
- ANTXR2 (ANTXR cell adhesion molecule 2)
- IFI16 (interferon gamma inducible protein 16)
- TXNRD1 (thioredoxin reductase 1)
- SPRED1 (sprouty related EVH1 domain containing 1)
- RPLP0 (ribosomal protein lateral stalk subunit P0)
- NF1 (neurofibromin 1)
- KLF6 (KLF transcription factor 6)
- TM4SF1 (transmembrane 4 L six family member 1)
- RPL35A (ribosomal protein L35a)
- RPS27A (ribosomal protein S27a)
- RABGEF1 (RAB guanine nucleotide exchange factor 1)
- MDM2 (MDM2 proto-oncogene)
- GPC6 (glypican 6)
- CNOT2 (CCR4-NOT transcription complex subunit 2)
- RAD21 (RAD21 cohesin complex component)
- STAT1 (signal transducer and activator of transcription 1)
- RPL37A (ribosomal protein L37a)
- KIAA1217 (KIAA1217)
- PTCHD4 (patched domain containing 4)
- RPL30 (ribosomal protein L30)
- RTN4 (reticulon 4)
- MAP4K4 (mitogen-activated protein kinase kinase kinase kinase 4)
- PCNX4 (pecanex 4)
- VCL (vinculin)
- ACTR2 (actin related protein 2)
- CAVIN1 (caveolae associated protein 1)
- RPL34 (ribosomal protein L34)
- LRRFIP1 (LRR binding FLII interacting protein 1)
- IL6ST (interleukin 6 cytokine family signal transducer)
- RFX8 (regulatory factor X8)
- GNAS (GNAS complex locus)
- RPL36A (ribosomal protein L36a)
- MAP3K20 (mitogen-activated protein kinase kinase kinase 20)
- SRGAP1 (SLIT-ROBO Rho GTPase activating protein 1)
- HAS2 (hyaluronan synthase 2)
- ELL2 (elongation factor for RNA polymerase II 2)
- CXCL8 (C-X-C motif chemokine ligand 8)
- TNNC1 (troponin C1, slow skeletal and cardiac type)
- CSTB (cystatin B)
- TGFBR2 (transforming growth factor beta receptor 2)
- RAP1B (RAP1B, member of RAS oncogene family)
- CDK17 (cyclin dependent kinase 17)
- MT2A (metallothionein 2A)
- ANK3 (ankyrin 3)
- BRWD3 (bromodomain and WD repeat domain containing 3)
- MSR1 (macrophage scavenger receptor 1)
- EXT1 (exostosin glycosyltransferase 1)
- RBMS3 (RNA binding motif single stranded interacting protein 3)
- COLEC10 (collectin subfamily member 10)
- RBMS1 (RNA binding motif single stranded interacting protein 1)
- RPL38 (ribosomal protein L38)
- PHACTR1 (phosphatase and actin regulator 1)
- APP (amyloid beta precursor protein)
- PPP2R3A (protein phosphatase 2 regulatory subunit B''alpha)
- IL1RAPL1 (interleukin 1 receptor accessory protein like 1)
- PNISR (PNN interacting serine and arginine rich protein)
- RASSF8 (Ras association domain family member 8)
- RBM25 (RNA binding motif protein 25)
- KYNU (kynureninase)
- ESM1 (endothelial cell specific molecule 1)
- RPS19 (ribosomal protein S19)
- RPS21 (ribosomal protein S21)
- BLZF1 (basic leucine zipper nuclear factor 1)
- EIF3E (eukaryotic translation initiation factor 3 subunit E)
- ANKRD12 (ankyrin repeat domain 12)
- KDM3A (lysine demethylase 3A)
- MARCHF6 (membrane associated ring-CH-type finger 6)
- BMAL2 (basic helix-loop-helix ARNT like 2)
- LMAN1 (lectin, mannose binding 1)
- RPL6 (ribosomal protein L6)
- MON2 (MON2 regulator of endosome-to-Golgi trafficking)
- VDAC1 (voltage dependent anion channel 1)
- CMSS1 (cms1 ribosomal small subunit homolog)
- RIGI (RNA sensor RIG-I)
- PUM2 (pumilio RNA binding family member 2)
- WDR43 (WD repeat domain 43)
